Set: BC-09-XN48_0.1uM
Species: Homo sapiens
Database: Harmonizome dataset NIBR DRUG-seq U2OS MoA Box Gene Expression Profiles
Description: Dose=0.1uM, 2-[[(1S,2R)-2-[4-[(4-chlorophenyl)methoxy]phenyl]cyclopropyl]amino]-1-(4-methylpiperazin-1-yl)ethanone, KDM1A/B targeting KDM1A (Novartis, 90654152)
Link: https://pubchem.ncbi.nlm.nih.gov/compound/90654152
Set type: drug perturbation
Association: gene-drug perturbation associations by differential expression of gene following drug perturbation
Measurement: gene expression by RNA-seq

Increased expression (2):
- TRAP1 (TNF receptor associated protein 1)
- TNNI3 (troponin I3, cardiac type)

Decreased expression (6):
MAGED1, NME1-NME2, TXNRD1, PDZD11, ERGIC3, SURF4
